Organism: Homo sapiens
Source: Enrichr library LINCS L1000 Chem Pert
Set type: genes differentially expressed after treatment with a drug or compound
Resource: https://clue.io/

Up-regulated or higher (45):
LOC100505650, TCTN1, IFITM1, PDZK1IP1, DDIT4, LGALS1, LY6E, SCUBE2, APOD, CERK, ACKR3, PFKFB3, P4HA1, VNN1, SEZ6L2, IGFBP4, RHOBTB3, MAFF, DUSP4, PNMA2, MMP7, PDGFD, BNIP3, RPL38, SMAD3,
SCGB1D2, IGF2BP3, HILPDA, MARCKSL1, PLOD2, INSIG1, TFF1, TXNIP, PXMP2, TPM4, MXI1, USP14, CAV1, YME1L1, GAS1, IFI6, OLFML3, ALDOC, ELOVL5, BNIP3L

Down-regulated or lower (22):
- KRAS (KRas proto-oncogene, GTPase)
- MRPS2 (mitochondrial ribosomal protein S2)
- TUBB4B (tubulin beta 4B class IVb)
- PRKCD (protein kinase C delta)
- S100A9 (S100 calcium binding protein A9)
- GRWD1 (glutamate rich WD repeat containing 1)
- CRYBG1 (crystallin beta-gamma domain containing 1)
- PTPRC (protein tyrosine phosphatase receptor type C)
- NGRN (neugrin, neurite outgrowth associated)
- TARP (TCR gamma alternate reading frame protein)
- CXCL9 (C-X-C motif chemokine ligand 9)
- S100A8 (S100 calcium binding protein A8)
- SLC75A1 (solute carrier family 75 member 1)
- FBN2 (fibrillin 2)
- CCL19 (C-C motif chemokine ligand 19)
- AUTS2 (activator of transcription and developmental regulator AUTS2)
- UCP2 (uncoupling protein 2)
- LYZ (lysozyme)
- DNAJC15 (DnaJ heat shock protein family (Hsp40) member C15)
- CA12 (carbonic anhydrase 12)
- NQO1 (NAD(P)H quinone dehydrogenase 1)
- CD52 (CD52 molecule)

Gene list: LJP008 MCF7 24H-BIX-01294-10
